Gene set: Aminolevulinic-Acid
Species: Homo sapiens
Database: Enrichr library LINCS L1000 Chem Pert Consensus Sigs
Set type: genes differentially expressed after treatment with a drug or compound
Resource: https://maayanlab.cloud/sigcom-lincs/#/Download

Up-regulated or higher (243):
ABLIM1, ACTB, ADI1, ADPRM, AFF1, AK4, ALAD, ALCAM, ALDH3B2, ALDH5A1, AMACR, ANK3, ANO1, APPL2, AQP3, AQP4, ARIH1, ARL4A, ARPC3, ATP2B1, ATP5F1B, ATP5MC2, AUTS2, BCL11A, BLM,
BPHL, BSPRY, CALML5, CAPRIN1, CAPZB, CARMIL1, CCNE2, CEACAM6, CENPU, CHCHD2, CHL1, CLDN10, CLDN8, CNOT4, CNR1, COBL, COG5, CPD, CRIP1, CRYBG3, CS, CSGALNACT1, CSRP2, CST6, CUL4B,
CYFIP1, DAXX, DAZAP2, DCTN4, DDAH2, DDIT4, DEFB1, DHCR7, DHRS9, DHTKD1, DIRAS3, DLST, DNAJB1, DNTT, DPYSL3, DRC9, DSG1, DYNLL1, E2F2, ECI2, EMX2, ERGIC3, ERH, ESRP1, FABP7,
FAM111A, FKBP5, FLG, FOXG1, GALNT12, GANAB, GAP43, GATM, GDI2, GLO1, GLTP, GNAS, GPM6B, GRAMD1C, GREB1, GSTP1, HACD3, HAL, HERC5, HSP90AA1, HSPA8, IDE, IDH3A, IFIH1, IMPA2,
ISG20, KDM3A, KIF20A, KIF5C, KLK10, KLK7, KLK8, KRT1, KRT2, KYNU, LAGE3, LAMP3, LBH, LCP1, LMO4, LRIF1, LRIG1, LY6D, LY75, MAL, MAMLD1, MAP3K5, MAP4K4, MAP7, MEX3D,
MFSD6, MKNK2, MMP12, MRPL42, MSMO1, MT1M, MYCL, NDRG1, NEBL, NEMP1, NFIB, NMI, NQO2, NR3C1, NRN1, NUDT9, NUP37, NUSAP1, OAS2, PAK1, PARP2, PBK, PDAP1, PDCD4, PDE4B,
PDZK1IP1, PEA15, PFDN5, PFKL, PGM3, PHACTR4, PHLPP1, PI3, PLBD1, PON2, PPID, PRAME, PRC1, PRPF4, PRRG4, PSAT1, PSMA6, PTPRZ1, PTX3, QKI, QPCT, RAD23B, RANBP9, RASGRP1, RBMX,
RELB, REXO5, RFC2, RHCG, RHOT1, RIPK2, RNASEH2A, RNF14, RORA, RPA2, RPN2, RPP40, RPS26, S100A7, SC5D, SCAPER, SCEL, SCYL2, SCYL3, SEMA4D, SERPINB3, SERPINB4, SERPINB6, SH3YL1, SKAP2,
SLC15A2, SLC39A8, SLC6A14, SLC7A7, SLPI, SNX10, SORD, SORL1, SPAG4, SPINK5, SPRR2B, ST14, STAR, STAT4, STC1, STK38L, SUCLG1, SYK, TAGLN2, TFDP2, TMED9, TMEM45A, TMSB15A, TNFAIP3, TNFSF10,
TPD52L1, TPM4, TPX2, TSC22D1, TSPAN31, TUBB2A, TYRP1, UCHL1, UNC13B, USP18, WASHC4, XRCC5, YME1L1, ZFP36L2, ZNF140, ZNF184, ZNF32, ZNF586

Down-regulated or lower (246):
A2M, ABCA1, ABCC5, ABCD3, ACSL5, ADGRF5, ADH1B, ADIRF, AGRN, AHR, AKR1B1, AKR1C1, AKR1C2, AMDHD2, AMOTL2, ANGPT1, ANGPTL2, ANKRD11, ARHGAP29, ARHGDIB, ASPN, ASS1, BASP1, BGN, BRD4,
C6, CACNA2D2, CAV1, CCDC92, CCN1, CCN2, CD320, CD36, CDH11, CES3, CFB, CFH, CHERP, CHMP6, CILP, CLCN7, CLEC2B, CLEC3B, CLIC5, COL11A1, COL16A1, COL2A1, COL3A1, COL6A3, COMP,
COX7A1, CP, CRIM1, CRISPLD2, CTSA, CTSD, CTSK, CX3CR1, CXCL14, CYP1B1, DDX39A, DES, DLD, DNAJB14, DYSF, EDN1, EEF1A2, ELN, EMP1, ENC1, ENPP1, EPS8L2, EPYC, EXOC7, EXT1,
FABP4, FAP, FASN, FBN2, FHL1, FN1, FRZB, FST, FSTL1, FZD2, G0S2, GATA2, GJA1, GNG11, GOLGA8A, GPATCH8, GPER1, GPRC5C, GPX3, GSTT1, HSD17B2, HTRA1, IFI6, IGFBP1, IGFBP3,
IGFBP4, IGFBP6, INHBA, IRS1, ISYNA1, ITGB4, KRAS, KRT19, KRT23, KRT7, LAMB1, LGALS3BP, LGALS4, LGR5, LHFPL6, LIPG, LPCAT1, LRPAP1, LRRC15, LRRC17, LXN, LY6E, LY96, LYPLA1, MAPK8IP3,
MBP, MECOM, MET, MFAP4, MFAP5, MICAL2, MMP19, MMP9, MTA1, MTCL1, MXRA7, MXRA8, MYC, MYH2, NME3, NNMT, NOTCH1, NUP85, OGN, OSBPL10, PCK1, PCNA, PCOLCE, PDE4DIP, PDGFD,
PDGFRA, PDGFRL, PEG10, PHACTR2, PIEZO2, PLA2G2A, PLAT, PLEKHA5, PLEKHM1, PLK2, PLN, PLS3, PMP22, POLG2, POSTN, POU2AF1, PPFIBP1, PRKAR1A, PRKCZ, PTGS2, PTPRC, PTPRM, PXDN, PYGM, RABGGTB,
RAMP1, RAP2A, RAP2B, RASA1, RCAN2, RFTN1, RGS1, RGS16, RGS5, RIN2, RNASE1, RNF115, RPIA, RTN2, S100P, SAMSN1, SCAF4, SCD5, SCG5, SCGB2A1, SCPEP1, SCUBE2, SDC1, SDC2, SEMA3C,
SERPINA6, SERPINB2, SFRP4, SGCE, SH3BP4, SLC26A2, SLC35D1, SLC38A1, SLC4A2, SLC75A1, SMTN, SNAI2, SPATA20, SPINK1, SPON1, STAB1, STC2, STK10, STK25, STUB1, SUPV3L1, SWAP70, TAGLN, TCIRG1, TFRC,
TGFB1I1, THBS1, THBS2, TIMP3, TLR4, TMC6, TNFRSF25, TNNI2, TNNT1, TOB1, TOX, TPST2, TSPAN4, TTR, UBE2E3, VAMP1, VASP, XYLT1, ZBTB20, ZNF395, ZNF423
